# Belzutifan_NCI-H1573

Organism: Homo sapiens
Source: Harmonizome dataset Tahoe Therapeutics Tahoe 100M Perturbation Atlas
Set type: drug perturbation
Association: gene-drug perturbation associations by differential expression of gene following drug perturbation
Measurement: gene expression by RNA-seq

Belzutifan perturbation in NCI-H1573 cell line (Tahoe Therapeutics)

Increased expression (100):
- EGFR (epidermal growth factor receptor)
- GAPDH (glyceraldehyde-3-phosphate dehydrogenase)
- THSD4 (thrombospondin type 1 domain containing 4)
- ASPH (aspartate beta-hydroxylase)
- CAV1 (caveolin 1)
- LMO7 (LIM domain 7)
- PDE4D (phosphodiesterase 4D)
- TXNRD1 (thioredoxin reductase 1)
- CEACAM6 (CEA cell adhesion molecule 6)
- CXCL8 (C-X-C motif chemokine ligand 8)
- ACTG1 (actin gamma 1)
- LDHA (lactate dehydrogenase A)
- ENO1 (enolase 1)
- PITPNC1 (phosphatidylinositol transfer protein cytoplasmic 1)
- STC1 (stanniocalcin 1)
- ERO1A (endoplasmic reticulum oxidoreductase 1 alpha)
- HSP90AA1 (heat shock protein 90 alpha family class A member 1)
- GRAMD1B (GRAM domain containing 1B)
- PTPRM (protein tyrosine phosphatase receptor type M)
- SEMA3C (semaphorin 3C)
- TMSB10 (thymosin beta 10)
- MYOF (myoferlin)
- S100A10 (S100 calcium binding protein A10)
- EFNA5 (ephrin A5)
- LAMC2 (laminin subunit gamma 2)
- MT2A (metallothionein 2A)
- PTMA (prothymosin alpha)
- ERRFI1 (ERBB receptor feedback inhibitor 1)
- CYP24A1 (cytochrome P450 family 24 subfamily A member 1)
- DSPP (dentin sialophosphoprotein)
- ANXA2 (annexin A2)
- NR3C1 (nuclear receptor subfamily 3 group C member 1)
- DOCK5 (dedicator of cytokinesis 5)
- RNF213 (ring finger protein 213)
- LPP (LIM domain containing preferred translocation partner in lipoma)
- PM20D1 (peptidase M20 domain containing 1)
- SHANK2 (SH3 and multiple ankyrin repeat domains 2)
- CPE (carboxypeptidase E)
- KRT18 (keratin 18)
- AHNAK (AHNAK nucleoprotein)
- BZW1 (basic leucine zipper and W2 domains 1)
- PARP14 (poly(ADP-ribose) polymerase family member 14)
- TPT1 (tumor protein, translationally-controlled 1)
- SLTM (SAFB like transcription modulator)
- KRT7 (keratin 7)
- CEACAM5 (CEA cell adhesion molecule 5)
- AKAP12 (A-kinase anchoring protein 12)
- H1-0 (H1.0 linker histone)
- CST3 (cystatin C)
- GPRC5A (G protein-coupled receptor class C group 5 member A)
- NFKB1 (nuclear factor kappa B subunit 1)
- CEMIP (cell migration inducing hyaluronidase 1)
- LAMA4 (laminin subunit alpha 4)
- FOXP1 (forkhead box P1)
- FNDC3B (fibronectin type III domain containing 3B)
- LRP1B (LDL receptor related protein 1B)
- LGALS12 (galectin 12)
- IFI6 (interferon alpha inducible protein 6)
- ATP1B1 (ATPase Na+/K+ transporting subunit beta 1)
- AGAP1 (ArfGAP with GTPase domain, ankyrin repeat and PH domain 1)
- SMYD3 (SET and MYND domain containing 3)
- FTL (ferritin light chain)
- AKAP13 (A-kinase anchoring protein 13)
- PHLDB2 (pleckstrin homology like domain family B member 2)
- PDLIM5 (PDZ and LIM domain 5)
- EIF2AK2 (eukaryotic translation initiation factor 2 alpha kinase 2)
- ANKRD12 (ankyrin repeat domain 12)
- HSP90B1 (heat shock protein 90 beta family member 1)
- MYL12A (myosin light chain 12A)
- MAML3 (mastermind like transcriptional coactivator 3)
- CD55 (CD55 molecule (Cromer blood group))
- CALM1 (calmodulin 1)
- B2M (beta-2-microglobulin)
- MYO1E (myosin IE)
- ACSL3 (acyl-CoA synthetase long chain family member 3)
- TBC1D8 (TBC1 domain family member 8)
- SLC38A1 (solute carrier family 38 member 1)
- PGK1 (phosphoglycerate kinase 1)
- ZMYND8 (zinc finger MYND-type containing 8)
- SP100 (SP100 nuclear body protein)
- STAT1 (signal transducer and activator of transcription 1)
- ATP2B1 (ATPase plasma membrane Ca2+ transporting 1)
- SCEL (sciellin)
- IGFBP5 (insulin like growth factor binding protein 5)
- SRGAP1 (SLIT-ROBO Rho GTPase activating protein 1)
- RAB10 (RAB10, member RAS oncogene family)
- TANC2 (tetratricopeptide repeat, ankyrin repeat and coiled-coil containing 2)
- MCTP1 (multiple C2 and transmembrane domain containing 1)
- AKR1C1 (aldo-keto reductase family 1 member C1)
- BCAR3 (BCAR3 adaptor protein, NSP family member)
- LAMB3 (laminin subunit beta 3)
- AREG (amphiregulin)
- PATJ (PATJ crumbs cell polarity complex component)
- ARHGAP32 (Rho GTPase activating protein 32)
- P4HA1 (prolyl 4-hydroxylase subunit alpha 1)
- IMMP2L (inner mitochondrial membrane peptidase subunit 2)
- EIF1 (eukaryotic translation initiation factor 1)
- RIMS2 (regulating synaptic membrane exocytosis 2)
- RAB27B (RAB27B, member RAS oncogene family)
- LOC102724023 (glutamine amidotransferase class 1 domain containing 3B)

Decreased expression (100):
PHLDA1 TMEM165 NDRG1 FHIP1A EGR1 CCNL1 RUNX1 CAMTA1 RBPJ TSC22D2 SREBF2 SPAG9 AGO2 NABP1 KMT2E UBA6 P4HB BLZF1 CNOT1 OGA RABGEF1 ADAM17 RNMT ANKRD10 PTEN
MCL1 GLS2 YEATS2 ARF4 KDM6A PPP1R15B SLCO4A1 ARGLU1 SPCS2 KDM4C FBRS SLC6A6 MIDEAS NGLY1 HYOU1 OGT KCMF1 HELZ SEC23B DHFR SRP54 GRB10 NUP58 SUCO LAMA5
VEGFA YTHDC1 SLC35F5 HMGCS1 SRRM2 GPATCH2L RTN4 PER1 TENT5A MON2 RAP1B EP300 TXNDC11 SAMD4A AP1G1 ARRDC3 HAPSTR1 KMT2D MRPS6 NDEL1 PCF11 WDR45B ECD MEF2D PHC3
PNPLA8 ZC3H15 GSK3B GAK NFKB2 STT3A WDR49 DGUOK NPC1 ZBTB25 OTUD5 RBCK1 PDPK1 CABIN1 NPTN SHC1 TUFT1 LUC7L3 SEC61A1 UBE2O ZFC3H1 CASC3 TNKS2 OCLN DTNA
